Screen: Regulation of Nonsense Mediated Decay (NMD) in U2OS
Species: Homo sapiens
Database: BioGRID ORCS
Description: KO of the hit gene is enriched in a pool of NMD inhibited cells as measured by a fluorescent reporter, suggesting the gene normally plays a role in promoting NMD
Cells: U2OS (Osteosarcoma Cell Line)
Setup: Timecourse, 6 Days
Phenotype: protein/peptide accumulation
Library: GECKO v2 (CRISPRn, knockout, Cas9)
Format: Pool, phenotype screen
Genes scored: 18902
Analysis: MaGeCK
Hit criterion: Score.2 (p-Value) < 0.05
Study: Cheruiyot A (2021), PMID 34215620

Hits (909):
UPF1, SMG6, RUVBL1, DNAAF2, SF3A3, TRAM1L1, CWC22, EIF4A3, SF3B5, SF3B1, RNF113A, RBM8A, PDP2, ESS2, PRPF19, RPL21, UVSSA, H1-5, CCDC61, QRFP, MCMDC2, RPL13, SMG1, NAA80, HSP90AA1,
CARNS1, GTPBP10, CUL2, ART3, PIKFYVE, ZNF662, ZNF436, PCDHGC5, DPPA3, RSL24D1, KLHDC2, KBTBD11, RASA3, ZNG1C, RPS20, POPDC1, ZNF425, HMGB1, JAKMIP1, TFAP2C, ZMYM4, BBS5, RDX, SF3B2, MICALL2,
FCGR1BP, ELL, UGGT2, BRINP1, CHD5, NPIPB5, SRPX2, HMGB3, CAVIN1, CYLD, ADAM23, TDRP, C6orf132, ZFAND6, WNT8A, PCDHB6, ALKAL1, SNRPA1, BMP2, CCDC77, LRG1, IL32, OR10G3, TAS2R5, CACTIN,
LTV1, SMG5, CRH, SERF1B, TMT1B, FABP5, CHRNA7, PRMT7, HEY2, BASP1, SEC24A, AMOT, LACC1, SUV39H1, CALCB, AGTR2, DRAM2, XYLB, RAB3GAP1, PLPP1, PES1, ATOH1, MAP3K10, MRPS10, RDH8,
HSFY2, EXOG, TIMM17A, SLC45A4, RPS7, C3orf18, PPP1R35, CAAP1, CAPN3, TPM3, SLC7A3, DUSP10, FBXO3, LRRC59, ASNSD1, DSN1, FRMD7, KICS2, VPS51, TENM4, ZDHHC23, NKAP, FANCD2, EFNB2, CD52,
SFTPD, COL13A1, ZSWIM2, DDX41, PPP1R12B, KIFC1, NFKBID, MORC4, DUX4L8, TCF7L2, SCD5, DCLRE1B, PDCD11, SGTB, SPMIP3, CLCN4, EEPD1, OR52E2, NUDT16L1, PTGES3L, TMEM92, FKBP2, LCE1A, KCNQ2, STOML2,
CCDC74B, RHBDF1, FOXD4L5, FEZF1, DIAPH2, R3HDM2, DHX8, RNF128, HSPBAP1, GPR158, RAB44, VCF2, C14orf180, NDUFAF8, FAM110C, ACAP1, DNAH5, CLN3, PTGDR, APOA4, OR5H14, SUZ12, ZC3H8, BSPRY, DPCD,
RPL30, WNT16, CABIN1, TSGA10, ZNG1F, MSRA, PPP2R2A, CYBA, ARIH1, LTAP1, CREB1, VPS37B, DSEL, PMVK, DAAM1, RARS1, ORC2, PHF7, TMEM74, UNC5D, SRCAP, SLC17A3, GALT, WDR73, ZNF185,
CD320, LUZP2, MTRF1, GPER1, DYNC1I1, TIGD4, IRAK2, CRX, COQ5, RBBP6, GNAT2, IFI16, CPSF6, FIG4, ERAS, ZC3H14, ZNF280C, TMEM105, RARRES1, TTLL10, NACA, CWC15, KCNH5, DCUN1D5, WDR38,
HES5, TMEM170A, AIRE, ADM2, APBA3, MTTP, ATOH8, MAGEA8, TP53I11, GRAMD2A, PPFIBP1, UROC1, DMRT3, BIK, PIK3R6, CCDC85B, CATSPER2, THBS4, RSU1, SPANXD, CLCA4, MAP1LC3A, C2CD2L, ZNF552, EFNA3,
DPF3, ASPH, H2BC15, MSH4, SLC52A2, ZNF596, GTF3C1, PCGF3, PTPN23, CHST3, FGF21, MEGF11, PSME1, MEX3A, GOLGA6L4, OTUB1, TP63, TWIST1, BRK1, ZSCAN23, DMWD, TUBGCP4, SLC22A17, CYP26C1, SLC22A10,
EPB41L2, EARS2, ZNF512B, RIDA, GRID2IP, CR1, SEPTIN4, CEACAM4, ABCF1, FAM53A, API5, GPR34, SIGLECL1, SGF29, CPSF7, IFT52, SMR3A, RAB7A, DND1, THAP11, FXYD2, ZSWIM6, GPR150, COL24A1, C1orf105,
KCNJ5, EIF6, CINP, PILRB, ERVV-1, DGKG, FNDC7, SPRR1B, CATSPER4, KRTAP4-5, SCN8A, MCM9, TRIP12, TREM1, GLDC, MMP15, CCDC9, LZIC, JUND, FAM25C, ELOB, SCAF11, DPY19L1, MPC2, CROCC,
DRC10, DSTN, PCNA, FBXO25, KRTAP19-8, PPP1R27, EIF2S1, SRRD, RASSF6, ANGEL1, PICALM, OR7E24, OR51D1, EDC3, RFTN1, PTH2R, ETS1, MT4, CNOT3, CASP14, DHRS7B, SEC22A, TP53TG5, NPIPA5, ARID3B,
AHNAK2, RILPL2, DHODH, CLCN1, FAM50A, LCE3E, SBDS, OR6C6, RABEP2, OPN3, SLC25A15, LEF1, RPL35, RARG, ABHD10, AMIGO1, OVCH1, FOXI1, ZNF76, INO80B, TLL2, CGNL1, MRPL57, TEDC2, RPS18,
NF1, CAMK2D, PRRT3, LY6H, SRP19, PENK, ZIM3, UTP23, CDK12, PDGFB, OAZ3, ILK, PTPN12, CDK11A, RAB8A, MAFA, QPRT, ARHGAP32, RNF148, PROZ, SPATA32, NUDT8, AP5M1, RBM47, R3HDM4,
ANKS1B, FAM86B2, DAB1, HAPLN1, AKAP9, FLG2, TICAM2, LRBA, LHX3, SACS, PLAGL1, TSHR, C1orf35, CYB5R2, PTCHD1, BCAN, TEX13A, RNF182, NCS1, PLA2G5, TRIM7, LPCAT4, SLIRP, CFAP119, PMPCB,
HIP1R, PLXNB3, SNN, PREPL, CASTOR2, ZNF282, EPO, RFX6, ZNF284, ATG4C, ICMT, OR6Y1, PPP1R3F, MVK, NKTR, NPHP4, MTRR, GTF2F2, LBX1, CHST10, PKN3, CCDC117, CAT, SNRPC, SOX6,
EHD2, GSPT2, CDKN2B, TIGD2, UBN2, PHF19, HIRIP3, GTF2IRD2B, HOXC6, TMEM179, EEA1, SLFN12L, TNFSF18, CDH2, C15orf61, ENAH, PLPP4, UNC13A, TBC1D9B, ZSCAN21, FBXO31, ARB2A, ICAM2, SYCP1, BBC3,
SMG7, SRP9, SRFBP1, ZNF524, GNLY, C14orf39, ZBTB17, SPCS1, MYLK2, TEX38, PHRF1, SGSM1, CFAP45, PF4, MEP1A, XPOT, SSR2, CCDC7, ACYP2, SVBP, ERI1, SF3B3, CIP2A, NOTCH4, A4GNT,
CHIA, DEDD2, CBFA2T3, MMP1, CA13, CDH20, ZNF234, SLC25A26, RGR, JUNB, SIAE, H2AC1, TMEM116, CAMK2A, C2CD5, PWWP3B, SGPP1, ZNF445, GRHPR, SHH, OSBPL8, AGBL4, GABRG3, LHFPL7, BAMBI,
LRRC7, ZNF483, GPR87, CYB5D1, DSG3, CYP46A1, RIMKLB, TMEM175, PRIMPOL, TMEM35B, TOM1L2, MAMSTR, CHST2, NUBP1, ORC3, SGPP2, FLJ25363, RO60, NOP14, MAOB, CELA1, ZSWIM1, MFAP5, H2AC11, CFAP70,
PHLDA2, GCM1, ESF1, LY96, SPATA4, GALNT7, CCDC32, ZNF300, IFT74, NDUFA11, SYPL1, AGA, ROR1, MAGEC1, NEIL1, TOR1AIP1, KLHL22, KTN1, SLC17A5, NCF4, C19orf47, ZNF573, PIP5KL1, ZNF534, PMS2,
QDPR, RNASE2, UBE2E3, SPP1, RTL8A, DNAJC1, SPEN, VSX1, NUP133, CLEC18A, MPC1, GJC1, WBP1, FANCC, PTPN18, CREB3L2, THAP8, PLAG1, GNB3, EDEM2, CFDP1, CLDN22, STAT2, TM4SF4, ST6GAL1,
TRAPPC6B, DPYS, ZNF737, STX6, PNPLA7, TNNI2, DCSTAMP, KRTAP3-1, NCSTN, CDC25B, CEP57L1, OR52N5, GADD45GIP1, SLITRK5, ENY2, APOD, SCAF1, KIZ, CSRP3, LRRC24, MKI67, FLJ22184, B4GAT1, TEX55, CD274,
DEFB130B, ANGPTL5, VASH1, FHL5, OR2AG1, FAM156B, UBASH3B, PDX1, C8orf48, GNG7, SMIM22, ZNF365, ZNF311, ECM1, APC2, HSD17B7, PRKAA2, ZNF672, ZMIZ1, PLXDC1, TRIM64C, DNAJB6, OR52N4, SIGLEC14, L1TD1,
ARHGAP23, HNRNPA1, SOX10, GINS1, MMP21, NRK, TTF1, FUNDC1, NDST1, YEATS4, HLA-DMB, RGPD8, RPRD2, RTF1, HOXB4, GRPEL1, TRAPPC3L, TBC1D1, EEFSEC, MLX, RPL15, PSMD12, SLC26A7, MUC12, OR5K3,
HLCS, TIMM22, PPP1CA, PRKCD, TNP1, PDE12, HGFAC, TMEM88, ACOT9, HOMER3, ICE1, NAA15, KNSTRN, SHISA7, ZNF781, GRPR, PHYH, KIAA0408, MAPKAPK5, ACCSL, RHOA, GBF1, QTRT2, USP9Y, EXOC3L1,
HSCB, FGD6, GNG10, POU2F1, EPB42, TERF2IP, L3HYPDH, XKR8, KIF22, HS3ST5, RASAL2, PSD4, DBNDD1, ITPRIPL2, LSM6, PLEKHA5, PPP3CB, MAP3K7, C11orf96, HSPH1, ARNT2, CXCL5, SUPT5H, HSPB9, PARP9,
RAG2, PGK2, SKAP1, P2RY13, GSTM3, GUCA2A, CLCN7, CCDC50, PARP14, SDAD1, STATH, LANCL3, MYL7, HSPA5, CYTH4, PPP2R3B_Y, MATN1, RHOXF1, KCNH6, SYN2, TSC1, FSD2, FOXD4, ABCA3, WDTC1,
MSH3, DBNDD2, LIME1, SPDYE4, SSH1, RHNO1, BCAP31, NHLH2, ALOX12, RPS6KC1, LINGO4, RGS8, RGS4, VCAM1, TFAP2D, HNRNPL, TIGD6, E2F4, FAP, ODF2L, CEPT1, ZNF324, PLK1, CMTR2, CRMP1,
PTAR1, RAB18, MRO, MPHOSPH10P1, BTK, LOC100289561, ECE1, SLC16A10, ATP6V1A, SEC11A, BYSL, CNPY3, P4HA2, MAP2K5, SENP7, AP1S2, RTP1, FAM90A1, ADAM8, MIGA1, ABCG5, MCC, ANAPC10, SPAG16, SCN9A,
CTDNEP1, CMSS1, SNAP23, TCF23, TTK, SPATC1, CIART, PAK6, OR2V2, TMEM70, AGMAT, PAFAH1B1, IFT70B, UBA52, PPP6R3, HYCC1, DUSP28, SLC24A2, TMEM62, SHKBP1, PEX6, CUTC, TGM3, PLEKHF1, GDAP1L1,
NDUFAF6, AGO1, TKTL1, GP6, H2BC18, TM4SF5, ATP2C2, NCK1, NDNF, CMTM5, MGAT4A, SLU7, ALG13, SLC25A1, NRBP1, POLRMT, MTSS1, BICRA, PPP4R4, MAN1C1, EFS, GSTA3, SELENOS, LPAR1, SS18L1,
ARID5B, ALOX15, RNASE3, TRIM26, WASHC1, KSR1, TRMT9B, TRAF3IP2, UGT3A2, TMEM98, SPMIP4, KLHL41, PHYHD1, MARCHF9, MNT, DHCR7, CDCA5, DMRT2, DIRC1, ZNF517, CNPY1, NSMCE3, DPP9-AS1, FICD, RHBDL2,
ARSF, FXR1, DHPS, SLC7A9, ZFAND5, DEFB107B, CEP250, XYLT1, TBC1D3F, BEND2, SLIT2, TSG101, CBLL1, PRDX2, BBS12, MX2, MOG, CENPH, FBXL17, LRRC57, B9D1, COLEC11, SERTAD4, COX6B2, CALHM2,
CYP2C19, CENPC, BIVM, BAGE3, PCDHA5, TRIM39, GSAP, PEG3, PLN
